Organism: Mus musculus
Source: Enrichr library HDSigDB Mouse 2021
Set type: gene signatures collected for Huntington's disease research
Resource: https://www.hdinhd.org/

Genes (242):
Aamp, Aarsd1, Adprh, Adprs, Aip, Akr1a1, Anapc11, Anapc2, Anapc7, Aprt, Arhgdig, Basp1, Bax, Bloc1s1, Bri3, Cavin3, Cbr1, Ccdc12, Cck, Cdk4, Cdk5, Cenpt, Cenpv, Cenpx, Cfap410,
Chchd6, Chmp1a, Chmp4b, Chmp6, Chmp7, Cib1, Cisd3, Coa8, Coq7, Cox17, Cox19, Cox4i1, Cox7c, Cspg5, Ctnnbip1, Ctsz, Cuedc2, Cyc1, Dctn2, Deaf1, Dhodh, Dmac2, Dpm2, Drap1, Ech1,
Eci1, Eif2b4, Eif3g, Elp5, Ergic3, Erp29, Etfb, Ewsr1, Fam110a, Fars2, Fibp, Fis1, Fjx1, Fkbp1b, Flot2, Fmc1, Fndc4, Fth1, Fuom, G6pc3, Gale, Gdap1l1, Gemin7, Glrx5, Gnai2,
Gnptg, Gpank1, Gpn2, Gpx4, Gstt1, Gtf2f1, Guk1, Higd2a, Imp3, Inafm1, Itm2c, Kdelr1, Lamtor1, Lamtor4, Lgmn, Macrod1, Maf1, Manbal, Map1lc3a, Marchf2, Mcrip1, Mdh2, Mecr, Meis3, Mettl26,
Mgst3, Mief2, Mpnd, Mrpl14, Mrpl37, Mrpl53, Mrpl55, Mrpl58, Mrps16, Mrps18a, Mrps24, Mrps28, Mrps34, Mrto4, Msrb1, Myl6b, Naa10, Naa38, Ndufb8, Ndufb9, Ndufs6, Ndufv1, Ndufv3, Nenf, Ninj1,
Nkain4, Nme2, Nt5c, Ntsr1, Nudt9, Ormdl3, Oxa1l, Pcbp1, Pdxp, Pdzd4, Pfn1, Phb2, Pih1d1, Pink1, Pithd1, Plekhj1, Pmm1, Pmvk, Polr3h, Pop7, Ppp1r14bl, Ppp4c, Praf2, Prelid1, Prxl2b,
Ptges2, Ptpa, Pym1, Rab24, Rab33a, Rabggta, Rack1, Ramp1, Rfc2, Rhno1, Ric8a, Rnf114, Rnf167, Rnf187, Rnf220, Rnf5, Rpl13a, Rpl14, Rpl18, Rpl18a, Rpl29, Rpl8, Rpp21, Rpp25, Rps14,
Rps15, Rps17, Rps19, Rps2, Rps20, Rps21, Rps5, Rps9, Rpsa, Sdhb, Sdr39u1, Selenoh, Selenow, Serp2, Sharpin, Sirt3, Slc25a28, Slc25a38, Slc25a4, Slc61a1, Smarcb1, Smarcd3, Smpd2, Snhg6, Snhg8,
Snrnp25, Snx17, Spr, Srsf9, Ssna1, Ssr4, St6galnac6, Stk16, Svbp, Syf2, Syt5, Tbcb, Ten1, Thap11, Tmed9, Tmem147, Tmem9, Tmsb10, Tomm40l, Tomm6, Tor2a, Trim28, Trir, Trmt2a, Trnp1,
Tsen34, Tsfm, Tsr3, Txnl4a, U2af2, Ube2m, Uchl1, Uqcc2, Uqcc3, Uqcr10, Uqcr11, Use1, Usf1, Vps28, Washc1, Zc3h10, Znhit1

Gene set: Cortex RNA M17 Module (Grey60) PMID26900923
Study: PMID:26900923
